Organism: Homo sapiens
Source: CM4AI KOLF21J CRISPRi Gene Perturbation Atlas, Harmonizome

Up-regulated genes (263):
A3GALT2, ABAT, ACER1, ADAT2, ADGRG1, ADM, AKR7L, ALDH1A1, ALDH3A1, ALDH3A2, ALOX15B, ALOX5AP, ANKRD30B, ANKRD65, ANXA2, AQP6, ARL5C, ARSK, ASB17, ASH1L, ASPA, AVPR1B, BCL7C, BDKRB1, BTNL8,
C10orf71, C17orf113, C1orf146, C1QTNF9B, C7, C9, C9orf43, CALCA, CALHM5, CCDC78, CCDC86, CCDC87, CCR8, CD244, CD34, CD93, CETP, CFAP99, CFHR3, CHRNA5, CILP, CIMAP1B, CLDN9, CNBP, CNTLN,
COL5A2, COX8C, CRYBB2, CSF3R, CXCR2, CYLC1, CYP24A1, CYP2A6, CYP4A22, DAO, DIMT1, DPF3, DRGX, DUOXA1, DYNAP, EDDM3A, EEF1AKMT2, EGLN1, EMC6, ERAL1, ERMN, ERVW-1, FAM240C, FATE1, FBLN7,
FCER2, FGF10, FGL2, FLNB, FLRT3, FNDC7, FOXD1, FUT5, GABRQ, GABRR2, GALNT5, GCNT2, GDNF, GGT6, GIT2, GJB3, GK3, GRAP2, GRXCR1, GUCY1A1, H3C3, HBA2, HCST, HHEX, HLA-DOB,
HMGB1, HMX1, HSD3B2, HTR4, ICAM4, ICAM5, IGDCC4, IGFL2, IHH, IL2RG, IQSEC2, KCNU1, KIAA1210, KIF19, KLHL28, KLHL35, KLK3, LCN12, LDHC, LGI1, LIPC, LMOD2, LMX1A, LOC124903233, LRP3,
LRRC70, LRRIQ4, LURAP1L, LYL1, LYPD5, LYRM9, LYZL2, MAGEB17, MB, MCTP2, MEI1, MGAT4D, MIP, MMP12, MPG, MPO, MS4A7, MSRB2, MSX1, MZB1, NDUFB4, NEURL3, NEUROD2, NFILZ, NHLRC1,
NOTCH4, NPFFR1, NR4A3, NUDT18, NUP210, NUTM2B, NUTM2D, OGDH, OR14J1, OR1B1, OR4D10, OR7D2, OSR2, OSTN, P2RY10, P2RY13, P3H1, PANX3, PDCD1LG2, PEX7, PHAX, PIGM, PITX1, PLAAT2, PNMA6F,
PPDPFL, PPM1D, PRG4, PRMT3, PRRT4, PRSS54, PTGDS, PTP4A1, RD3, REST, RETNLB, REX1BD, RGL4, RGS4, RGS8, RHOXF2, RIT2, RLBP1, RNF207, RP1, RPL23A, RRP9, RUNX3, SELPLG, SEMA5A,
SERTM2, SFRP5, SGCG, SIRPB2, SLC10A6, SLC12A3, SLC16A11, SLC22A10, SLC28A3, SLC36A2, SLC4A1, SLC6A1, SLC6A13, SLC9C1, SLFN12L, SLIRP, SMPX, SMR3B, SNAI2, SNTB1, SPAG8, SPDYE17, SPDYE9, SPEGNB, SPI1,
SPINT1, SPP2, STAMBPL1, STAP1, STARD6, STRC, TCEA3, TCERG1, TDRD9, TEX29, TICAM1, TIGD6, TLE2, TLE7, TMEM132D, TMEM176B, TMEM212, TMEM88, TMOD1, TP53AIP1, TSGA13, TSPAN18, TSR3, TTC39A, UCP1,
UNC45B, USP51, VN1R2, VWA3B, WSB2, WT1, ZDHHC18, ZIC4, ZMYM6, ZNF571, ZNF576, ZNF648, ZNF697

Silenced gene: PPP1R13L
